Gene set: soman 7305 rat GSE13428 sample 2632
Species: Rattus norvegicus
Database: Enrichr library Drug Perturbations from GEO
Study: GSE13428
Set type: genes differentially expressed after treatment with a drug or compound
Resource: http://www.ncbi.nlm.nih.gov/geo/

Up-regulated or higher (476):
Fcgr2al1, Gch1, Tiparp, Slfn2, Hspb1, Dtx3l, Rai14, Egr1, LOC100365106, Serinc2, Trim72, Aopep, Niban2, Mogat1, Rd3l, Irf1, Sorcs3, Clec7a, Plagl1, Aspm, Lrg1, Runx1, Ifitm3, Bcl2a1, Cga,
Mthfd2, Tnfaip6, Med23, Il1b, Nup93, Klf4, Map3k6, RT1-S3, Arl4d, Arc, Osgin2, Cd74, Adm, Pla1a, Flna, Mcub, Ccn1, Dab2, LOC100912446, Sfn, Man1b1, Ano6, Zfp36, Chrne, Upp1,
Sdcbp2, Timp1, Tnf, Tgfbi, Suv39h1, Rln1, Marchf3, Penk, Ripk3, Cst7, Clic1, Slc15a3, Pnoc, Fos, Odc1, Tmem252, Papss2, Cp, Angptl4, Ptgs2, Cemip, S100a11, Serpinb2, Tgm2, Opn3,
Cryab, Psmb8, Marchf11, Oxnad1, Tnip2, Hpse, Adamts1, Ier2, Grem2, Myc, Lox, Akap12, Rgs2, Sox11, Pcgf5, Csrnp1, Bcl3, Sla, Dusp1, Cd14, Klhl41, Rrad, Ctu2, Spp1, H19,
Lyz2, Arid5a, Clec12a, Gal, Calca, Fosl1, Phlda1, S1pr3, Nfkbiz, Il1r2, Capg, Sele, Spry1, Epcam, Sowahc, Sik1, Rgs4, Plau, Cebpd, Mt2, Pdlim1, Cdkn1a, Hs3st2, Ccl20, Slc7a3,
Atf3, Pawr, Irf8, Tent5b, Sdc4, Clcf1, Sik2, Fosb, Cdt1, Gadd45g, Cxcl1, Dmp1, Serpina3n, Fgr, Il4r, Tmbim1, Nfkbia, Plat, Emp1, Pdpn, Abra, Ifitm10, Dnmbp, P4ha3, C5ar1,
S100a9, Fermt3, LOC100363783, Sesn2, Plac8, Coxfa4l3, Tmem100, Clec10a, Cwc25, Postn, Crhbp, Coq10b, Stk40, Gpx2, Haus8, Sh3bp2, Ece1, Ripk2, Mdfic, F3, Tgm1, Nox1, Cdkn1c, Tgif1, Mmp9,
Jun, Stom, Gpr88, Actn1, Itpkc, Ccn2, Snai1, Steap4, Emp3, Ugdh, Nfkb1, Gprc5a, Ier3, Dennd2c, Sncg, Jak2, Tnfrsf12a, Gpnmb, Errfi1, Ehd4, Tmem88, Tfpi2, Ifit3, Tsc22d2, Cd68,
Nabp1, Dram1, Irs2, Spidr, Nfe2l2, Piezo1, Vasn, Gbp2, Dok5, Dnajc3, Ccl2, Mcl1, Rnf217, Fam111a, Ccl4, Arpc1b, Crem, Pdlim4, Rhoq, Prc1, Serpine1, Hspa1a, Nmd3, Msn, Fcnb,
Sbno2, Fcgr3a, Anxa2, Emd, Txnrd1, Ago2, Tinf2, Sertad1, Mt1a, Rgs1, Cemip2, Plek2, Fpgs, Rcan1, Gipr, Il6, Rbms1, Aloxe3, Csf2ra, Nid2, Arl11, Myd88, Arpp21, RT1-Da, Pcdh8,
Rbp1, Prkcd, Cxcl11, Syt4, Dip2b, Nr4a3, Cxcl10, Junb, Wdr45b, Itgb3, Rasgrf1, Stat3, Plek, Il17ra, Ccl3, Pate4b, Fn1, Pmepa1, Mapkapk3, Col4a1, Cmtm6, Adamts9, Gpr4, Gpr84, Chac1,
Igfbp3, Shc4, C1qc, Gadd45b, Il2rg, Arpp19, Dusp5, Cbln1, Chsy1, Mafk, Lamc2, Rnf122, Ripk1, Abhd2, Armcx5, Fgl2, Mgst2, Ncf4, Ptges, Serping1, Olr1, Cxcl16, Mrc1, Mustn1, Cartpt,
Egr2, Cd44, Ghrh, Dio2, Acan, Homer1, C1s, C3, LOC684841, Cpg1, Srxn1, Ccl7, Col9a1, Xirp1, Fbln2, Gem, Tnc, Lcn2, Tnfrsf1a, Ppp2r3b, Depp1, Pvr, Pafah1b3, Cfb, Ccnl1,
Cdr2, Smagp, Snrpa1, Crh, Tslp, Impdh2, Ccl17, Cebpb, Cbr3, Slpi, Ltbr, LOC363715, Tmsb15b2, Ndufa5, Nip7, Flnc, Crispld2, Rassf4, Dnajb1, Cdkn3, LOC688090, Otud1, Ppm1h, Rab32, Trim47,
Hspa1b, Slc16a3, Fbxo27, Maff, Kcnn3, Sox7, Bag3, Nedd9, Sprr1a, Gfra1, Ifitm1, Sdc1, Gsap, Spag4, Sh2b2, Aspg, S100a4, Mgp, Klf6, Vasp, Tpm4, Tac1, Inmt, Rbpj, S100a6,
Nr4a2, Ptpro, Muc2, Rhbdf2, Bdnf, Mvp, Fbl, Fcgr2b, Egr4, Ddx39a, Gcnt2, Cxcl2, Heca, Gpd1, Pcsk1, Kdm6b, LOC100362543, Vim, Fosl2, Sphk1, Pdyn, Tinagl1, Anxa4, Uap1, Gadd45a,
Ret, Tagln2, Isg20, Tspo, Rcan2, Adcy4, Fam167a, Icam1, Lbp, Zfand2a, Nfil3, Fxyd5, Plp2, Vgf, Cited2, Socs3, Tubb6, Tgfb1, Plin2, Litaf, Osbpl6, Mepe, Ctrc, Pde4b, Map2k3,
Irak2, LOC683399, Pla2g4a, S100a3, S100a10, Lbh, Ccr1, Hsf2bp, Dusp2, Slc25a25, Ctsz, Hmgb2, Ch25h, Procr, Lrrfip1, Itgb2, Hspb8, Angpt2, Ifrd1, Mafb, Gchfr, Fbxo33, Tyrobp, Uox, Perp,
Has2, Mmp12, Arl4a, Birc3, Slc1a5, Trh, Tcim, Fhl3, Nfkb2, Ppp1r18, Hck, Cited1, Psmb9, Zyx, Btg2, Zdhhc18, Erbin, Nos3, Hbegf, Lgals3, Mmp3, Myl1, Rbm47, Hmox1, Ppp1r15a,
Nr4a1

Down-regulated or lower (124):
- Tmem176b (transmembrane protein 176B)
- Rnf112 (ring finger protein 112)
- B3galt5 (Beta-1,3-galactosyltransferase 5)
- Dgkh (diacylglycerol kinase, eta)
- Tceal1 (transcription elongation factor A like 1)
- Nmrk1 (nicotinamide riboside kinase 1)
- Kcnd2 (potassium voltage-gated channel subfamily D member 2)
- Galnt18 (polypeptide N-acetylgalactosaminyltransferase 18)
- Degs2 (delta(4)-desaturase, sphingolipid 2)
- Sox2 (SRY-box transcription factor 2)
- Smpd2 (sphingomyelin phosphodiesterase 2)
- Calcoco1 (calcium binding and coiled coil domain 1)
- Plk5 (polo-like kinase 5)
- Golm1 (golgi membrane protein 1)
- Pwwp2b (PWWP domain containing 2B)
- Thsd7b (thrombospondin type 1 domain containing 7B)
- Mpped2 (metallophosphoesterase domain containing 2)
- Fjx1 (four-jointed box kinase 1)
- Otub2 (OTU deubiquitinase, ubiquitin aldehyde binding 2)
- Siglecf (sialic acid binding Ig-like lectin F)
- Cspg5 (chondroitin sulfate proteoglycan 5)
- Plch2 (phospholipase C, eta 2)
- Slco1c1 (solute carrier organic anion transporter family, member 1c1)
- Lrrc24 (leucine rich repeat containing 24)
- Zfp467 (zinc finger protein 467)
- Casd1 (CAS1 domain sialic acid O acetyltransferase 1)
- Jph1 (junctophilin 1)
- Clmp (CXADR like cell adhesion molecule)
- Htr1a (5-hydroxytryptamine receptor 1A)
- Pcdh20 (protocadherin 20)
- Gdf10 (growth differentiation factor 10)
- Gabrg2 (gamma-aminobutyric acid type A receptor subunit gamma 2)
- LOC100364604
- Vtn (vitronectin)
- Rapgefl1 (Rap guanine nucleotide exchange factor like 1)
- Traip (TRAF-interacting protein)
- C5h8orf34 (similar to human chromosome 8 open reading frame 34)
- Ddc (dopa decarboxylase)
- Adra2c (adrenoceptor alpha 2C)
- Cxcl12 (C-X-C motif chemokine ligand 12)
- P2ry12 (purinergic receptor P2Y12)
- Calhm2 (calcium homeostasis modulator family member 2)
- Gpr12 (G protein-coupled receptor 12)
- Dlx1 (distal-less homeobox 1)
- Plcd4 (phospholipase C, delta 4)
- Hey1 (hes-related family bHLH transcription factor with YRPW motif 1)
- Prom1 (prominin 1)
- Wdr6 (WD repeat domain 6)
- Tlcd1 (TLC domain containing 1)
- Bhlhe22 (basic helix-loop-helix family, member e22)
- Il16 (interleukin 16)
- DDIT4L2
- Kcnip4 (potassium voltage-gated channel interacting protein 4)
- Ano3 (anoctamin 3)
- Lhx9 (LIM homeobox 9)
- Acss1 (acyl-CoA synthetase short-chain family member 1)
- Esyt3 (extended synaptotagmin 3)
- Cdc40 (cell division cycle 40)
- Ltc4s (leukotriene C4 synthase)
- Fzd2 (frizzled class receptor 2)
- Abcg2 (ATP binding cassette subfamily G member 2)
- LOC100911349
- Nim1k (NIM1 serine/threonine protein kinase)
- Coq8a (coenzyme Q8A)
- Cldn10 (claudin 10)
- Cpne4 (copine 4)
- Slc24a2 (solute carrier family 24 member 2)
- Gna14 (G protein subunit alpha 14)
- Pde1a (phosphodiesterase 1A)
- Adra1d (adrenoceptor alpha 1D)
- Kctd4 (potassium channel tetramerization domain containing 4)
- Abcd2 (ATP binding cassette subfamily D member 2)
- Asphd2 (aspartate beta-hydroxylase domain containing 2)
- Acot13 (acyl-CoA thioesterase 13)
- Klk8 (kallikrein related-peptidase 8)
- Nat8f5 (N-acetyltransferase 8 (GCN5-related) family member 5)
- Dbp (D-box binding PAR bZIP transcription factor)
- Gpr34 (G protein-coupled receptor 34)
- Ntng1 (netrin G1)
- Slc22a8 (solute carrier family 22 member 8)
- Htr5b (5-hydroxytryptamine (serotonin) receptor 5B)
- Tril (TLR4 interactor with leucine-rich repeats)
- Map2k6 (mitogen-activated protein kinase kinase 6)
- Rtn4r (reticulon 4 receptor)
- Grm7 (glutamate metabotropic receptor 7)
- Nr3c2 (nuclear receptor subfamily 3, group C, member 2)
- Ntf3 (neurotrophin 3)
- Fibcd1 (fibrinogen C domain containing 1)
- Sidt1 (SID1 transmembrane family, member 1)
- Phlda2 (pleckstrin homology-like domain, family A, member 2)
- Arhgap12 (Rho GTPase activating protein 12)
- Rasl10a (RAS-like, family 10, member A)
- Lnx1 (ligand of numb-protein X 1)
- Kit (KIT proto-oncogene receptor tyrosine kinase)
- Pou3f1 (POU class 3 homeobox 1)
- Syt17 (synaptotagmin 17)
- Nxph1 (neurexophilin 1)
- Wdr17 (WD repeat domain 17)
- Cc2d2a (coiled-coil and C2 domain containing 2A)
- Nat8b (N-acetyltransferase 8B)
- SLCO1A2
- Wnt4 (Wnt family member 4)
- Slc7a4 (solute carrier family 7, member 4)
- Sesn1 (sestrin 1)
- Cdc42ep4 (CDC42 effector protein 4)
- Ermn (ermin)
- Npy1r (neuropeptide Y receptor Y1)
- Neurod1 (neuronal differentiation 1)
- Npy5r (neuropeptide Y receptor Y5)
- Chrd (chordin)
- Gjb6 (gap junction protein, beta 6)
- Dgkg (diacylglycerol kinase, gamma)
- Tmem119 (transmembrane protein 119)
- RT1-T24-3 (RT1 class I, locus T24, gene 3)
- Neurod6 (neuronal differentiation 6)
- Mycl (MYCL proto-oncogene, bHLH transcription factor)
- Nhlh1 (nescient helix loop helix 1)
- Tnfaip8 (TNF alpha induced protein 8)
- Lrrn2 (leucine rich repeat neuronal 2)
- B3gat2 (beta-1,3-glucuronyltransferase 2)
- Ccn3 (cellular communication network factor 3)
- Wnt9a (Wnt family member 9A)
- Dctd (dCMP deaminase)
- Myo5b (myosin Vb)
